Set: Doxorubicin (hydrochloride)_hTERT-HPNE
Species: Homo sapiens
Database: Harmonizome dataset Tahoe Therapeutics Tahoe 100M Perturbation Atlas
Description: Doxorubicin (hydrochloride) perturbation in hTERT-HPNE cell line (Tahoe Therapeutics)
Set type: drug perturbation
Association: gene-drug perturbation associations by differential expression of gene following drug perturbation
Measurement: gene expression by RNA-seq

Increased expression (100):
FN1, MDM2, HSPA5, STC1, CXCL8, HSP90B1, SLC5A3, FAM13A, INHBA, TGFBI, ARHGAP21, EEF2, ELL2, MYH9, COL6A1, REV3L, SOD2, LIMS1, ASCC3, GBE1, KCNMA1, HIPK2, LDHA, ABCA1, NUP58,
MMP1, GOLGA4, PAG1, CANX, DST, LOXL2, CLTC, FNDC3A, KDM3A, FNIP1, FDXR, SQSTM1, FGFR1, RNF150, FLNA, PDIA6, TFPI2, HIF1A, TM4SF1, XPC, MEIS1, ETS2, ITPR1, PMAIP1, SLC2A3,
ADAM9, HELZ, CDPF1, FMNL2, ITGA2, P4HA1, TRPC4, AP3B1, UBA6, CALR, CYLD, NBAS, DUSP10, DENND4A, HLA-E, SEC31A, WDR45B, TNFRSF10B, DYNC1H1, DDB2, HERC4, SPAG9, AHR, UACA, MON2,
ITGB1, RARS1, FRMD6, GOLGB1, TNFAIP3, VPS13C, EPS8, HIVEP2, LTN1, AHI1, NAMPT, UBC, RB1CC1, KTN1, ASAP1, CD59, POLR2A, PPIB, RASA2, TRIM22, PPFIBP1, PPM1D, FAM107B, DSCAM, BHLHE40

Decreased expression (100):
TMSB10, ADGRB3, PRKG1, GAPDH, COL6A3, ASPH, NALF1, PITPNC1, FTL, MT2A, MMAB, VIM, COL6A2, PDE3A, ADAMTS12, OXR1, VCL, RPS12, AKAP12, GLIS3, DIAPH2, FNDC3B, ROBO2, HMGA2, FRMD4A,
NAV1, RAI14, LRRFIP1, RPLP1, COL1A2, RPL35A, RPL37A, PLOD2, CALD1, RPL23, PTMA, COL1A1, RPL36, MARCKS, LGALS1, RPL34, PFN1, INTS6, RPL13A, ADAMTS6, RPL26, ANKRD28, RPL12, ACTG1, RPS6,
RPL31, MAGI2, VCAN, ATP13A3, PLAUR, RPS19, RPL11, CDH13, RPS3, SIPA1L3, SLC8A1, RPS8, RBMS3, EFCAB13, RPS17, LPP, FTH1, DOCK5, COL5A1, RPL18, RPL35, LOX, SBF2, ITGA3, RRBP1,
FUS, TPT1, PRRX1, RPL9, DIP2C, CEMIP, ABI3BP, CDK14, COL5A2, AGAP1, TTC23L, RPS21, PRELID2, MAML2, RPLP2, PRSS23, CCDC102B, GNAS, EHBP1, COL4A2, SERPINE1, ATM, PNISR, RPL32, SPRED2
